NMUR2 knockdown 96h HA1E
Homo sapiens, Enrichr library L1000 Kinase and GPCR Perturbations

Set type: genes differentially expressed after knockdown, knockout, mutation or overexpression of the named gene
Resource: https://clue.io/

Up-regulated or higher (300):
EGR1, TPSD1, VPS11, BCO1, DLL3, GIPR, ABCC8, SLC9A7, FEM1B, SLC22A6, ZMPSTE24, SMNDC1, DNALI1, LOC441204, NCK2, LOC257152, SLC25A28, FOXJ1, PTPN1, RBP4, SAA3P, RAB35, RTEL1, RORB, HPD,
KAZALD1, ZNF154, KLF11, NPPA, NYX, WDR62, FBRS, CHMP5, PEX5L, DCSTAMP, ARB2A, TUBG2, SYT12, GRTP1, EBI3, IST1, BCL7A, BCL10, MATK, ACYP1, FBP2, IL1RAPL2, BRCA1, VAV3, RRAS,
TLE6, ACBD3, SPIDR, ZBTB25, ESR1, NFKB2, SLC14A2, PLA2R1, CBLIF, TMT1A, GLRB, SPINT3, IBA57, CHST5, LDAF1, MYO15A, SOX2, LMAN1L, KIAA1614, C9ORF38, ATG2A, HAO1, ZNF80, IRF5, ZFP69B,
SOX15, LOC145678, CNNM2, FAM76A, SPATA2, PGAP4, PTEN, FAM13C, KDELR1, ENOX1, PSMB9, ARHGDIG, ATP4B, TP53BP1, PRLH, PIAS2, GPR75, H2BC13, IQCC, DMC1, POLL, FARS2, GRM8, TRIM10, DLGAP1,
HYOU1, BOLA1, CCKAR, GABRB2, PACC1, HP, PLCXD1, LOC100287483, OPA3, PRELP, ZNF205-AS1, WNT2B, SLC28A1, GPR45, ABCC6, CNOT9, IFIT2, PRR34, PTPN22, MRM2, SLC6A9, PPID, R3HCC1L, SACK1E, LOC100287590,
ACOT11, HCN4, POPDC2, ZNF778, NUP153, SP3P, APOO, IFNGR2, C13ORF41, PCDHA9, RADX, DGUOK, MAST2, MEPE, CLDN6, TERF2IP, NBEA, GCKR, LRRC8B, HCG9, HOXB8, FBXW4, RAB2A, PCDHB6, TIMM23,
DHRS2, SPACA1, PIP4K2B, OR3A3, ZFR, UNC45A, MDH1, CYP2D6, ATF5, DERL2, HNF1A, MLL4, TAOK1, ZNF214, EEA1, PDE1B, TFR2, PRKG2, KCNJ6, SMTN, ZNF334, MTF1, EFHD2, H2AC4, KCNK13,
ZBTB7C, PRKAB2, FAM224A, RNF186, PDCD6IP, THAP3, HCAR3, PTGS2, SEMA3B, PPP5C, ASB1, PDE4A, TMSB15B, LTC4S, PCDH12, AIF1, H2BC12, CGA, IMP4, TRHR, CMKLR2, INPP5B, RASAL2, RLN2, ARMCX3,
FOXA2, CACNA2D3, GMNN, NMBR, LIN37, PREP, EPO, CRACDL, ELSPBP1, OARD1, SPA17, CDKL1, MCM4, AVPR1A, TIMM10B, KEAP1, PPP2R2B, RBM17, PRPF19, MUTYH, INHBA, POLG2, RIOK2, AGPAT4, INTS9,
MAPK8IP1, CPLANE1, OR7C1, NBR2, NTN3, SPINK2, CSTF2T, TRIM15, MSI1, MUC3A, CYP2C8, MOB3B, ZFPL1, PCDHGA8, RNF5, FNDC11, OR2S2, MBD1, DIAPH2-AS1, SLC9A1, CDK13, PSORS1C1, KCNG1, CHRNA4, CEP250,
MUC5AC, GPR25, CETN3, TBX4, MRPL22, GTPBP2, KLHL11, SEC22A, TNFRSF13B, CABP1, DRP2, DPY19L1P1, KIR2DL3, VAX2, UBAP2, BLK, OFD1, GSPT1, DRC11, WARS1, DOK2, GTPBP1, DNAI4, IL13RA2, KIF24,
EXTL1, POLG, LARP7, TBL1Y, TCEAL1, CPTP, WAPL, HECW1, DEDD, ZNF787, NDUFAF5, RBM28, CEP97, ACP3, CYP11B1, PPAN, EPS8L1, HS3ST3B1, CDK1, MYO7B, ALDH1L1, EYA3, C14ORF56, HES1, TP53I11

Down-regulated or lower (300):
ABCA2, ACAD10, ACAP2, ACSM1, ACTA2, ADAM10, ADAM12, ADAM2, ADAM20, ADAM22, ADAM30, ADAM5, ADAMTS6, ADM, AFF2, ALOXE3, AMBN, ANGPTL3, ANP32A, ARIH2, ARL2BP, ARSB, ATF6B, ATP9B, B4GALT7,
BAZ2B, BCAN, BCORL1, BTNL2, CAPN10, CAPN11, CAPN2, CARD14, CATSPERG, CBARP, CBL, CCDC92, CCN1, CCN2, CD1C, CDC6, CDHR2, CDK5R2, CDKN2B, CEACAM4, CEMIP2, CENPN, CFAP74, CHRM5, CLNS1A,
CLPB, CNOT8, COCH, COMMD10, COMMD9, CORT, CTAGE1, CTAGE11P, CYP19A1, CYP2C19, DBN1, DCAF11, DCAF8, DCTD, DDAH1, DDX47, DESI2, DHDDS, DLX6, DNM1, DNM1L, DNMT1, DRICH1, DSG1, DUS2,
EBF2, EDAR, EFNA4, EGF, EHMT1, EIF2D, ELAC1, ELK3, ENOX2, EP400, EPB41L2, ERBB2, ESYT1, ETNK1, EVA1B, EXOG, F2RL1, FASTK, FAT1, FBXL8, FGF6, FGFR4, FKSG49, FLJ11710, FLT3LG,
FOXM1, FZD2, G6PC2, GABRA6, GAPDH, GCAT, GDF5, GINS2, GJA1, GML, GNAI2, GNAS, GNPAT, GOLGA6A, GPD1, GPR50, GRIA1, GRIN2C, GRM4, GSN-AS1, GSTT4, GUCA1B, HARS1, HFE, HMHB1,
HOXA2, HOXA3, HSPA1L, HTR3B, HTR6, IFNA10, IFNA2, IFNA6, IGHG1, IL21, IL3, INPP4A, IPO4, IRF6, KCNA4, KCNE1, KCNF1, KDM4D, KIAA0485, KIF15, KLC1, KLF1, KLF3-AS1, KLHL12, KPNA5,
KRTAP2-4, LBR, LDHAL6B, LDHB, LENEP, LIG3, LMF1, LMF2, LOC100128640, LOC100131532, LOC100286895, LOC157627, LOC254896, LORICRIN, LRRC37A4P, LRRFIP2, LSS, LTBP2, LUZP4, LY6G5C, LZTR1, MAGEC3, MBD3, MCM5, MGAT3,
MLXIP, MOS, MS4A5, MSN, MTMR4, MTNR1B, MTOR, MYH15, MYL6B, MYL9, MYO9A, NCLN, NDUFS4, NEK1, NEK3, NEK9, NPAT, NPPB, NPY4R, NRBP1, NUP205, NUP88, ODF1, OTC, OTUD4,
PAIP1, PBXIP1, PCDHGC3, PCM1, PCSK6, PHF2, PHF24, PHLDB1, PICALM, PIGN, PIN1P1, PKNOX1, PLEKHA5, PLEKHG6, POGLUT1, POLR3B, PPP2R3C, PRCP, PRKAG2, PROC, PRRG3, PRUNE2, PSMD9, PTOV1, PXDN,
RAB3GAP2, RBM12B-AS1, RBM19, RBM5, RBMS2, REG1CP, REXO4, RHCE, RPA1, RRP1B, SCUBE3, SDC1, SDHAF3, SEC24C, SEMA4G, SEMA6D, SEPTIN8, SH3BP1, SH3TC2, SHPK, SKIC3, SLC23A2, SLC30A5, SLC4A8, SLC8A1,
SLCO1B1, SPAM1, SPTA1, SREK1, SSX7, ST8SIA2, STAMBPL1, STT3A, STX16, SUPT20H, TAB1, TBKBP1, TCL6, TEDAR, TEX13B, TIAM1, TLCD3A, TMEM50A, TNKS, TP53AIP1, TRAPPC12, TRIM58, TRIM62, TRIP11, TRPV5,
TSC22D2, TTC1, TTC21B, TUBB1, TUBG1, UBE2D2, UCP3, UGGT1, UPF2, UROS, USH2A, VDAC3, VENTXP1, VSIG10, WAS, WDR48, WDR59, WDR6, WNT8B, ZC2HC1C, ZKSCAN3, ZNF197, ZNF35, ZSCAN16, ZWINT
